CPC015 A375 6H-vincristine sulfate-10.0
Homo sapiens, Enrichr library LINCS L1000 Chem Pert

Set type: genes differentially expressed after treatment with a drug or compound
Resource: https://clue.io/

Up-regulated or higher (63):
NPR2 CYLD MTERF3 CYP51A1 BMP10 ZKSCAN5 AP3S2 FRZB HOMER2 TCERG1 TIMM9 FSTL3 ZNF10 SMNDC1 C1orf35 TOR1AIP1 WASHC3 DGCR11 COL2A1 CCDC59 SLC14A2 NOSIP BCL6 ATP2A3 BRD4
PRCP EZH2 JPT2 MARS1 PTGDR BRD3OS ARIH1 AAK1 CHD8 GJD2 MTMR1 ABCF2 ADCY2 CACNG5 CORIN ZNF83 DNAJC6 CLDN15 EPOR H4C4 UCP3 PAGR1 ACKR4 HNRNPL AKT1
GPC4 SNRPD3 CDC14A CEP104 CACNG4 TAFAZZIN BAP1 ZNF821 AURKA CDKN2D CCKBR C11orf71 DCAF11

Down-regulated or lower (36):
- AAGAB (alpha and gamma adaptin binding protein)
- ADAMTS7 (ADAM metallopeptidase with thrombospondin type 1 motif 7)
- ADH5 (alcohol dehydrogenase 5 (class III), chi polypeptide)
- ADRA1A (adrenoceptor alpha 1A)
- AK2 (adenylate kinase 2)
- AKAP9 (A-kinase anchoring protein 9)
- AKR1C1 (aldo-keto reductase family 1 member C1)
- AMN (amnion associated transmembrane protein)
- APEH (acylaminoacyl-peptide hydrolase)
- APMAP (adipocyte plasma membrane associated protein)
- ARMH3 (armadillo like helical domain containing 3)
- ATXN7L1 (ataxin 7 like 1)
- BNC1 (basonuclin zinc finger protein 1)
- CA4 (carbonic anhydrase 4)
- CALU (calumenin)
- CALY (calcyon neuron specific vesicular protein)
- CARMIL1 (capping protein regulator and myosin 1 linker 1)
- CASKIN2 (CASK interacting protein 2)
- CDC14B (cell division cycle 14B)
- CYP1A1 (cytochrome P450 family 1 subfamily A member 1)
- EBP (EBP cholestenol delta-isomerase)
- ENPP1 (ectonucleotide pyrophosphatase/phosphodiesterase 1)
- FAM149B1 (family with sequence similarity 149 member B1)
- FAM234B (family with sequence similarity 234 member B)
- GABRA4 (gamma-aminobutyric acid type A receptor subunit alpha4)
- GNB1 (G protein subunit beta 1)
- GPRASP3 (G protein-coupled receptor associated sorting protein family member 3)
- HLA-DRA (major histocompatibility complex, class II, DR alpha)
- HSPH1 (heat shock protein family H (Hsp110) member 1)
- ITPK1 (inositol-tetrakisphosphate 1-kinase)
- LHCGR (luteinizing hormone/choriogonadotropin receptor)
- MELK (maternal embryonic leucine zipper kinase)
- NMT1 (N-myristoyltransferase 1)
- RPL18 (ribosomal protein L18)
- TMEM230 (transmembrane protein 230)
- TMEM97 (transmembrane protein 97)
